Organism: Homo sapiens
Source: Harmonizome dataset Tahoe Therapeutics Tahoe 100M Perturbation Atlas
Set type: drug perturbation
Association: gene-drug perturbation associations by differential expression of gene following drug perturbation
Measurement: gene expression by RNA-seq

Increased expression (100):
- GLIS3 (GLIS family zinc finger 3)
- IGFBP3 (insulin like growth factor binding protein 3)
- HLA-C (major histocompatibility complex, class I, C)
- IGFN1 (immunoglobulin like and fibronectin type III domain containing 1)
- HMGA2 (high mobility group AT-hook 2)
- INTS6 (integrator complex subunit 6)
- HDAC9 (histone deacetylase 9)
- FTH1 (ferritin heavy chain 1)
- KCNMA1 (potassium calcium-activated channel subfamily M alpha 1)
- ZMIZ1 (zinc finger MIZ-type containing 1)
- IQCJ-SCHIP1 (IQCJ-SCHIP1 readthrough)
- COL6A3 (collagen type VI alpha 3 chain)
- EPAS1 (endothelial PAS domain protein 1)
- LOC112694756 (uncharaterized LOC112694756)
- FLNA (filamin A)
- HIVEP2 (HIVEP zinc finger 2)
- TMEM132D (transmembrane protein 132D)
- AGAP1 (ArfGAP with GTPase domain, ankyrin repeat and PH domain 1)
- CDH13 (cadherin 13)
- RNF213 (ring finger protein 213)
- EEF2 (eukaryotic translation elongation factor 2)
- LAMC1 (laminin subunit gamma 1)
- PALM2AKAP2 (PALM2 and AKAP2 fusion)
- EIF4H (eukaryotic translation initiation factor 4H)
- ADAMTS14 (ADAM metallopeptidase with thrombospondin type 1 motif 14)
- NHS (NHS actin remodeling regulator)
- ARHGAP22 (Rho GTPase activating protein 22)
- SQSTM1 (sequestosome 1)
- CHST15 (carbohydrate sulfotransferase 15)
- UBASH3B (ubiquitin associated and SH3 domain containing B)
- CEP250 (centrosomal protein 250)
- ATXN1 (ataxin 1)
- MACF1 (microtubule actin crosslinking factor 1)
- THBS2 (thrombospondin 2)
- NEDD4L (NEDD4 like E3 ubiquitin protein ligase)
- COL5A1 (collagen type V alpha 1 chain)
- PTH2R (parathyroid hormone 2 receptor)
- ZDHHC14 (zDHHC palmitoyltransferase 14)
- COL27A1 (collagen type XXVII alpha 1 chain)
- GTPBP2 (GTP binding protein 2)
- IMMP2L (inner mitochondrial membrane peptidase subunit 2)
- SAMD3 (sterile alpha motif domain containing 3)
- PDLIM5 (PDZ and LIM domain 5)
- COL4A2 (collagen type IV alpha 2 chain)
- MLPH (melanophilin)
- PPP1R15A (protein phosphatase 1 regulatory subunit 15A)
- NCOR2 (nuclear receptor corepressor 2)
- TLE4 (TLE family member 4, transcriptional corepressor)
- EGFR (epidermal growth factor receptor)
- SLC6A6 (solute carrier family 6 member 6)
- IGF1R (insulin like growth factor 1 receptor)
- SRRM2 (serine/arginine repetitive matrix 2)
- DUSP10 (dual specificity phosphatase 10)
- FBXL7 (F-box and leucine rich repeat protein 7)
- MAGI2 (membrane associated guanylate kinase, WW and PDZ domain containing 2)
- ETS1 (ETS proto-oncogene 1, transcription factor)
- PPP1R10 (protein phosphatase 1 regulatory subunit 10)
- VAC14 (VAC14 component of PIKFYVE complex)
- PLEC (plectin)
- VEGFA (vascular endothelial growth factor A)
- ZHX2 (zinc fingers and homeoboxes 2)
- TUT7 (terminal uridylyl transferase 7)
- ITGA2 (integrin subunit alpha 2)
- ARAP1 (ArfGAP with RhoGAP domain, ankyrin repeat and PH domain 1)
- TBX3 (T-box transcription factor 3)
- NTN4 (netrin 4)
- FAT1 (FAT atypical cadherin 1)
- NGF (nerve growth factor)
- GFPT2 (glutamine--fructose-6-phosphate transaminase 2)
- TBC1D8 (TBC1 domain family member 8)
- ZSWIM6 (zinc finger SWIM-type containing 6)
- CLSTN2 (calsyntenin 2)
- FLRT2 (fibronectin leucine rich transmembrane protein 2)
- GBE1 (1,4-alpha-glucan branching enzyme 1)
- ZNF841 (zinc finger protein 841)
- KLHL29 (kelch like family member 29)
- SLC4A7 (solute carrier family 4 member 7)
- HOMER1 (homer scaffold protein 1)
- PPFIA4 (PPFI scaffold protein A4)
- BICC1 (BicC family RNA binding protein 1)
- ABTB3 (ankyrin repeat and BTB domain containing 3)
- CNIH3 (cornichon family AMPA receptor auxiliary protein 3)
- ANKS1B (ankyrin repeat and sterile alpha motif domain containing 1B)
- ZBTB38 (zinc finger and BTB domain containing 38)
- WDR27 (WD repeat domain 27)
- GMDS (GDP-mannose 4,6-dehydratase)
- FAM20C (FAM20C golgi associated secretory pathway kinase)
- ABL2 (ABL proto-oncogene 2, non-receptor tyrosine kinase)
- THSD4 (thrombospondin type 1 domain containing 4)
- PRELID2 (PRELI domain containing 2)
- SH2B3 (SH2B adaptor protein 3)
- EFNA5 (ephrin A5)
- UBAP2L (ubiquitin associated protein 2 like)
- CMIP (c-Maf inducing protein)
- CEMIP (cell migration inducing hyaluronidase 1)
- CEMIP2 (cell migration inducing hyaluronidase 2)
- GPC6 (glypican 6)
- NPAS2 (neuronal PAS domain protein 2)
- PPFIBP1 (PPFIB scaffold protein 1)
- AHNAK2 (AHNAK nucleoprotein 2)

Decreased expression (100):
- GAPDH (glyceraldehyde-3-phosphate dehydrogenase)
- NAMPT (nicotinamide phosphoribosyltransferase)
- VIM (vimentin)
- SPARC (secreted protein acidic and cysteine rich)
- HLA-B (major histocompatibility complex, class I, B)
- RPS6 (ribosomal protein S6)
- ELL2 (elongation factor for RNA polymerase II 2)
- TMSB10 (thymosin beta 10)
- PTMA (prothymosin alpha)
- UGCG (UDP-glucose ceramide glucosyltransferase)
- FTL (ferritin light chain)
- SOD2 (superoxide dismutase 2)
- B2M (beta-2-microglobulin)
- CD44 (CD44 molecule (IN blood group))
- FNDC3B (fibronectin type III domain containing 3B)
- ITGB1 (integrin subunit beta 1)
- PGK1 (phosphoglycerate kinase 1)
- TPT1 (tumor protein, translationally-controlled 1)
- STAT1 (signal transducer and activator of transcription 1)
- HIF1A (hypoxia inducible factor 1 subunit alpha)
- MT2A (metallothionein 2A)
- NPM1 (nucleophosmin 1)
- RPLP2 (ribosomal protein lateral stalk subunit P2)
- RPS24 (ribosomal protein S24)
- RPS12 (ribosomal protein S12)
- SPAG9 (sperm associated antigen 9)
- RPL23 (ribosomal protein L23)
- ZNF292 (zinc finger protein 292)
- RPS8 (ribosomal protein S8)
- GOLGA4 (golgin A4)
- HSP90B1 (heat shock protein 90 beta family member 1)
- RPS23 (ribosomal protein S23)
- ADM (adrenomedullin)
- UBC (ubiquitin C)
- MYH9 (myosin heavy chain 9)
- RTN4 (reticulon 4)
- RPL36A (ribosomal protein L36a)
- RPS2 (ribosomal protein S2)
- NUCKS1 (nuclear casein kinase and cyclin dependent kinase substrate 1)
- IER3 (immediate early response 3)
- FRMD4A (FERM domain containing 4A)
- P4HA1 (prolyl 4-hydroxylase subunit alpha 1)
- RBM39 (RNA binding motif protein 39)
- EIF1 (eukaryotic translation initiation factor 1)
- DCBLD2 (discoidin, CUB and LCCL domain containing 2)
- RB1CC1 (RB1 inducible coiled-coil 1)
- HSP90AB1 (heat shock protein 90 alpha family class B member 1)
- OGA (O-GlcNAcase)
- RPL19 (ribosomal protein L19)
- RPL37A (ribosomal protein L37a)
- MSN (moesin)
- ICAM1 (intercellular adhesion molecule 1)
- RPL26 (ribosomal protein L26)
- SFTPA2 (surfactant protein A2)
- TOP2A (DNA topoisomerase II alpha)
- RPL5 (ribosomal protein L5)
- LAMP2 (lysosome associated membrane protein 2)
- PABPC1 (poly(A) binding protein cytoplasmic 1)
- CDCP1 (CUB domain containing protein 1)
- CADM1 (cell adhesion molecule 1)
- SBF2 (SET binding factor 2)
- SERPINE1 (serpin family E member 1)
- PKM (pyruvate kinase M1/2)
- ANLN (anillin, actin binding protein)
- BASP1 (brain abundant membrane attached signal protein 1)
- JMJD1C (jumonji domain containing 1C)
- RPL11 (ribosomal protein L11)
- RPL32 (ribosomal protein L32)
- RPS19 (ribosomal protein S19)
- TPM4 (tropomyosin 4)
- NAP1L1 (nucleosome assembly protein 1 like 1)
- RPS21 (ribosomal protein S21)
- RPS13 (ribosomal protein S13)
- RPLP1 (ribosomal protein lateral stalk subunit P1)
- RPL9 (ribosomal protein L9)
- MKI67 (marker of proliferation Ki-67)
- P4HB (prolyl 4-hydroxylase subunit beta)
- TENT5A (terminal nucleotidyltransferase 5A)
- ARPC2 (actin related protein 2/3 complex subunit 2)
- CCNL1 (cyclin L1)
- ATRX (ATRX chromatin remodeler)
- RPS3 (ribosomal protein S3)
- WSB1 (WD repeat and SOCS box containing 1)
- SETD5 (SET domain containing 5)
- UBA6 (ubiquitin like modifier activating enzyme 6)
- SYAP1 (synapse associated protein 1)
- ENO1 (enolase 1)
- GNAS (GNAS complex locus)
- TGFBI (transforming growth factor beta induced)
- YWHAZ (tyrosine 3-monooxygenase/tryptophan 5-monooxygenase activation protein zeta)
- MAP4 (microtubule associated protein 4)
- ATP13A3 (ATPase 13A3)
- RPS27A (ribosomal protein S27a)
- ZMYND8 (zinc finger MYND-type containing 8)
- PLOD2 (procollagen-lysine,2-oxoglutarate 5-dioxygenase 2)
- LDHA (lactate dehydrogenase A)
- S100A9 (S100 calcium binding protein A9)
- PCBP2 (poly(rC) binding protein 2)
- CTNNB1 (catenin beta 1)
- RPL12 (ribosomal protein L12)

Gene set: Elagolix sodium_SNU-423
Elagolix sodium perturbation in SNU-423 cell line (Tahoe Therapeutics)
